Organism: Homo sapiens
Source: Harmonizome dataset CMAP Signatures of Differentially Expressed Genes for Small Molecules
Set type: small molecule perturbation
Association: gene-small molecule associations by differential expression of gene following small molecule perturbation
Measurement: gene expression by microarray

Increased expression (99):
A4GALT, ABAT, ACKR5, AGER, ANKLE2, APOL2, ATP2B2, BCL2, BMP1, C19orf73, CD200, CDH1, CDO1, CNPY4, CNTN5, COBLL1, COL18A1, COL19A1, CREM, CTDSPL, CTSF, DLX2, EFNA4, ELOA2, EMC3,
ERC2-IT1, EYA4, FADS3, GALNT3, GPX2, HDGFL3, HMGN5, HRH3, IGLV1-44, IL2, IQCK, ISL1, KCNA4, KCNIP1, KIF1C, KLK7, KRT9, LMF1, LMTK2, LPAR3, LTBP2, LY6D, LY6E, MAN1A2, MARCKS,
MNMIP1, MOS, MTNR1A, MYT1L, NCLN, NOVA2, NRXN1, PAIP2B, PAX5, PDGFRA, PLCB1, PLCH1, PLEC, POFUT2, PPEF1, PTCRA, QTMAN, RAB6B, RARA, REPS1, ROR2, RPL7, RUFY3, SCN10A, SDHB,
SERPINE1, SLC11A1, SLC15A1, SLC17A6, SLCO2A1, SNCA, SPDEF, SPTAN1, STC1, SULT2B1, TEF, TLN2, TMEM63A, TNNT3, TRAF1, TRGV5, TSGA10, TWF1, UBE2I, UCP3, UPK2, USP18, WNT16, ZNF3

Decreased expression (99):
ABHD17B, ADAM15, ADTRP, AEN, AGO3, AGO4, ANKRD55, APBB1IP, ARHGAP12, ARMC6, BAMBI, BNC2, BTBD8, C1orf159, C1orf56, CBX4, CD82, CDC37L1, CDK3, CHRNA5, CLCN2, CRY2, CTDNEP1, CTSO, DSPP,
EFNA3, EGR2, FAM3A, G0S2, GABPA, GPR19, GPR85, GRIP2, GRWD1, GTF3C5, HP, IGF2BP2, IL3RA, INCENP, KCTD7, KLRG1, LRP2, LRRK1, LSM14B, LY6G6C, MANSC1, MAP3K8, MAPKBP1, MCOLN1, MIS18BP1,
MRAS, NACA2, NDE1, NECAB3, PARP16, PDE6H, PGAP4, PIK3R2, PITPNM1, PLCD1, PMFBP1, PPDPF, PRKAB2, PRR7, REC8, RHBDF2, SCYL2, SHARPIN, SLC22A14, SLC44A1, SLC7A7, SMG1, SNX16, SNX29P2, SPATS2,
ST8SIA4, STX11, SYNC, SYNJ2BP, TFAP4, TIGD6, TIMM22, TNFSF9, TRAIP, TRPV1, TSPAN5, TXLNG, UAP1L1, UPB1, VNN2, VPS33A, WASF3, WASHC5, WDR62, ZDHHC14, ZNF268, ZNF354A, ZNF528, ZNF74

Set: propylthiouracil-2476
